NRL DEFICIENCY MOUSE GSE8972 CREEDSID GENE 657 UP
Mus musculus (genes given as human orthologs), ChEA3 benchmark signatures

Content: genes that go up after a single transcription factor is knocked out, knocked down or overexpressed (GEO study)

Genes (283):
ABCA1, ACBD6, ACKR1, ACLY, ACTB, ACTG1, ADCY2, ADPRH, ADRB1, AKIRIN2, ALAD, ANAPC5, ANP32B, APBB1, APOE, APP, ARID3B, ARPC2, ATP5IF1, ATP6V0B, ATP6V0C, ATP6V0D1, ATP6V1G1, BCAT1, BMI1,
BRK1, BSG, BTG2, BUD31, CALM1, CALM3, CAMK2B, CASP7, CBX4, CBX6, CCKBR, CCT7, CD24, CD99, CDK2AP1, CHD4, CHGB, CITED1, CKB, CLIC4, CLPB, CLTB, CMTR1, CNGA3, COX6A1,
CRYAA, CRYBA1, CRYGC, CRYM, CSNK1E, CTBP1, CTNNB1, CTSD, CUEDC1, CXXC5, DAD1, DBI, DBNDD2, DCTN3, DDX39B, DOLPP1, DSCAML1, DYNLL1, ECE1, EEF1A1, EEF2, EFTUD2, EGLN1, EIF1, EIF3B,
EIF3C, EIF3L, ELOB, ELOVL2, EPHA8, ERH, FABP7, FKBP1A, FKBP4, GABARAP, GABRG2, GAS2, GLO1, GNAI2, GNAI3, GNAS, GNAT2, GNB2, GNB3, GNGT2, GSTM5, GUCA1A, GZMM, H1-0, H2AC16,
H2AC6, H2BC21, H3-3A, H3-3B, H3C3, HIGD2A, HINT1, HK1, HMGB3, HNRNPA2B1, HNRNPH1, HNRNPL, HOPX, HR, HSP90AB1, HTRA1, IFITM10, IMP3, INPPL1, JAM3, JPT1, JUND, KDELR1, LDB1, LRRC59,
LTA4H, MAGED1, MAGED2, MAP1LC3B, MAP6, MAPK6, MARCKS, MARCKSL1, MATR3, MDH2, MED27, MEF2D, METTL9, MFGE8, MFNG, MGST3, MIDN, MORF4L2, MYLK, MYT1, NEUROD4, NFKB1, NNAT, NOMO1, NOP10,
NPM1, NRCAM, NT5DC2, NUTF2, OGT, OLFM1, OPN1SW, PABPC1, PARP2, PCBP4, PCDHA2, PCP2, PDHA1, PGAP4, PLEKHB2, PNP, POLR1H, POLR2G, PPIA, PPP1CC, PPP1R14B, PPP2R5D, PRDX1, PRNP, PSMA2,
PSMA4, PSMA6, PSMB3, PSMC2, PTMA, PTMS, PTPN21, PTPRS, RAB18, RACK1, RAN, RAX, RBM3, RCAN1, REV3L, RND2, RNF141, RPL10, RPL13, RPL18, RPL19, RPL21, RPL23A, RPL28, RPL3,
RPL34, RPL36, RPL37, RPL41, RPL5, RPL6, RPL7, RPL7A, RPL8, RPLP0, RPLP1, RPS10, RPS15A, RPS19, RPS2, RPS23, RPS24, RPS26, RPS27A, RPS28, RPS5, RPS6, RPS7, RSL24D1, RTN1,
RXRG, SALL3, SAT1, SCG3, SEC13, SEC23A, SEC61B, SEC61G, SELENOF, SELENOT, SEZ6, SGCE, SLC22A17, SLC25A4, SLC38A10, SLC6A6, SMIM14, SNRPD2, SNRPE, SOX4, SPTSSA, SQSTM1, SREBF1, SRSF2, SSR1,
SSRP1, ST3GAL3, ST3GAL5, STMN1, TFAP2B, TLE3, TMEM160, TMEM176B, TMEM205, TMSB10, TMSB4X, TNFSF9, TPI1, TPST1, TPT1, TRAPPC2L, TRIM28, TSPAN9, TTC3, TUBA1A, TUBA1C, TUBB2A, TUBB3, UNC119B, UQCC2,
VAMP4, VPS28, WWC1, XIST, YBX1, YWHAZ, ZC3H14, ZDHHC14
